Gene list: LJP008 HCC515 24H-MK-1775-0.37
Species: Homo sapiens
Database: Enrichr library LINCS L1000 Chem Pert
Set type: genes differentially expressed after treatment with a drug or compound
Resource: https://clue.io/

Up-regulated or higher (44):
EGR2, CYP1B1, CST3, PTN, MSMB, WDTC1, F3, RPS4Y1, FAM171A1, RARRES1, GADD45A, STC2, TSC22D3, CHI3L1, PLA2G2A, CHST2, MATN2, H2BC12L, UCHL1, SERPINA3, NMU, COL9A3, SORBS3, TNFAIP2, CHRDL1,
RELB, SNHG32, DDX3Y, NTRK2, LGALS8, SOD3, BID, SIRT3, EML3, BECN1, PLD3, MBP, PGGHG, EIF1AY, NEFH, HSD11B1, TNFRSF10B, KDM5D, FOXD1

Down-regulated or lower (46):
GJA1 RNF128 CEACAM6 CEACAM1 MEF2C SOWAHC HTRA1 HSPA1A HES1 XIST PCYOX1 CADM1 CD59 PTPRK MFAP5 ACKR3 PBX1 MYH10 HSPD1 CA2 LOC100505650 ZFPM2 SORL1 HLA-DPA1 KCTD12
CALD1 POSTN S100A9 KRT19 DCN ARL4C GPI PPP1R3C TPM4 IGFBP7 ALDOA DNAJA1 VDAC1 HLA-DRA LYPLA1 TSPAN12 CD74 CD200 TMEM97 KRT7 SPARC
